Organism: Homo sapiens
Source: Harmonizome dataset LINCS L1000 CMAP CRISPR Knockout Consensus Signatures
Set type: gene perturbation
Association: gene-gene associations by differential expression of gene A following perturbation of gene B
Measurement: gene expression by L1000 assay

Increased expression (250):
MNAT1 GRB7 WT1 STEAP1 CYP4B1 CSTA MSMB CCND2 TSPYL5 CEMIP EMX2 JAG1 CXCL11 AKR1C3 COL11A1 DIPK1A EPCAM GPNMB PCP4 DPEP1 PLN ALCAM CMAHP SLC15A2 ANXA3
TPM2 CLIC5 QPCT MGAM LGR5 ESRP1 LY96 LYPD1 MICAL2 CXCL10 CYP1B1 LPAR6 SLC38A6 GMPR S100A8 INAVA AAMDC MFAP5 NEDD9 CIAO3 IPO13 PSMF1 BAMBI CD38 GALNT3
MME BTG3 ADD3 FOLR1 PUF60 KRT19 CEP15 LDLRAD4 NOX4 HLA-DQA1 CALB1 CXCL9 ARMCX1 RHOBTB1 BBOX1 MYB B9D1 CD58 GATA6 SLC7A7 INHBA UCHL1 SLC44A4 BHLHE41 MAGED1
HSPA2 PAK1 EAF2 COMP MSLN ZBED2 TSPOAP1 YTHDF1 GSPT2 SORT1 HSPA1A TNFAIP8 VTCN1 TIMM9 CCL20 RNF43 TMEM14B SLCO4C1 CFB LSM5 LXN SLC22A3 URI1 ACE2 NME4
PAGE4 GSDMB BCHE EPYC NTS HCRT ACTN1 MUC16 ALDH5A1 OAT YBX3 LGALS2 EIF1AY YPEL5 REG1A C21orf91 H2AC6 TASP1 ALDH1A1 ATP7B ODC1 POSTN DNALI1 RPS4Y1 SMCO4
KRT81 TRIM13 ASNS LBH CD46 ZNF395 RAB15 G3BP1 SULF1 VIL1 SPINT2 KRT14 IGFBP2 OSBPL10 MRS2 PRUNE2 ACP3 HDAC9 CCR2 FBXO21 ARSL NR0B1 EHF RAB11FIP2 SIRT5
TFEC GPX2 ARG2 SINHCAF SLC39A4 KL PPP2R5E GPC4 OLFM4 IGLL1 FYB1 SLC25A46 HOXD3 PKP2 DOK5 RNASE6 MNDA SMYD2 KHDRBS3 PTPRO CHMP4A PCOLCE2 NPC2 TPM4 CD2AP
LAMP3 SLC16A4 COL10A1 ORC4 PSMB9 TGIF1 NPR1 YME1L1 PAK1IP1 NQO1 KLK11 LRRC15 NCF2 NSG1 AQP9 ZFAND1 GUCY1A1 RUBCNL SSPN MISP PIP5K1B AEBP1 SH3YL1 TMEM260 GGH
TCEAL1 KLK5 SLC17A3 BCL2A1 ITGA4 PSEN1 CSF3R MLF1 SMG7 PRR15L EGFL6 PTGIS ST6GALNAC5 HSD17B11 DYRK4 PINLYP BANF1 PLGRKT BTG2 LAMTOR5 SDHAF3 RAG1 PDCD10 ASRGL1 CTSK
H2BC5 CDC20 SLC25A14 ELF3 CD1E GCA LYPLA1 ECM2 CHAC1 SMS CNIH4 MMP7 LACTB2 ZSCAN18 IFI16 MYCL UGP2 IL15 ANXA1 CETN2 TM7SF3 ITM2C ETNK1 EIF4E2 SEC61G

Decreased expression (250):
PTCH1, RTN2, TNC, MGLL, EEF1A2, VDAC1, DLK1, TMEM45A, MYBPC1, C1R, OLFM1, SDC2, HEATR1, LYPD3, HMGCS2, ANXA6, GLTP, DIO2, WNT5A, HSPB8, IGFBP4, CLU, HOPX, THBS4, PPP2R1B,
SELENOP, TFF3, CDA, SFRP1, PI3, GOLM1, SASH1, HSD17B2, COL6A2, COL6A1, CXCL14, NTRK2, SPARCL1, SCD, LOXL2, MEF2C, SOWAHC, GAL, ADCY9, PRDX2, STMN2, COL15A1, MT1E, IGF2BP3, NID1,
SLPI, ID1, LMO2, PCSK6, PPL, NPTX2, CA12, TFPI, TENT5A, F12, GPC3, RHOBTB3, PURA, DHRS2, DNAJA3, TSC22D2, SPINK5, MAN2A1, COL4A2, AHNAK, GAP43, CCP110, NEFM, PCSK1, IL6ST,
STEAP3, F3, MYOT, CD93, MSX1, BST2, GATM, DMD, SLN, SLIT2, C4BPA, TTN, CD14, F13A1, CLCN3, PCLAF, GRIA2, ABLIM3, SORD, BEX1, IGFBP5, KIF20A, NR2F2, TFF1, CAMK2N1,
DST, SLC1A3, ACTC1, CGA, APLP2, REEP1, ATP8A1, PEG3, SERPIND1, JAM3, COMT, PRDX1, SCGB2A2, PLTP, MAP4K4, ETFB, CHGB, PSD3, ATP2A2, SERPING1, VWF, MB, CCL19, PLA2G2A, CHI3L2,
CCND1, NAMPT, SOBP, FSTL1, SIDT2, ABLIM1, IVD, ISG15, ARHGAP45, COL9A3, PAX6, MYL1, WEE1, PLCG2, TCF4, CPS1, HHEX, EZR, MKNK2, LITAF, KRT17, SLC2A10, IFITM1, PCOLCE, ACTA1,
ELOB, GBP2, ENPP2, TPBG, RAD23B, RUFY3, ABCA8, LAMA2, CDCA4, MGP, ACTB, CENPE, PRPH, ALDH1A3, TMT1A, IKBKE, EMP1, ACSL1, SIRT3, SERPINE2, ITM2A, S100A7, LIMA1, KAT6A, HK2,
MAPRE2, NELL2, SHOX2, PLP1, BAALC, PRKACB, JADE2, PPARG, CADM1, GPM6A, C1S, FKBP10, LY6D, INHBB, MAFB, NCOR2, FAM216A, TTR, SPRR2B, LRBA, CNR1, HEY1, MAEA, EEIG1, RASIP1,
CBX6, DLX2, NSF, APLNR, SERPINB5, OAZ1, RGS5, CD302, RTL8C, BEX3, CYP2C9, TSPAN5, NLGN4X, RFC5, STC1, ANP32B, LIMCH1, OSMR, CTNNAL1, SLC39A14, HACD3, EVA1B, DSG3, CLCA4, PKIA,
ACAT1, ANGPTL2, TCN1, CLEC3B, SERPINB4, BAG1, ARHGEF12, TUBA4A, MRC2, ADCY3, IFITM2, ARHGAP19, AQP1, SECISBP2L, QKI, PLK1, PHACTR2, L1CAM, RXRA, TYMP, SLC25A13, STARD13, AQP3, RHOB, GPR37

Gene list: PASK
PAS domain containing serine/threonine kinase. This gene encodes a member of the serine/threonine kinase family that contains two PAS domains. Expression of this gene is regulated by glucose, and the encoded protein plays a role in the regulation of insulin gene expression. Downregulation of this gene may play a role in type 2 diabetes. Alternatively spliced transcript variants encoding multiple isoforms have been observed for this gene. [provided by RefSeq, Nov 2011] (NCBI Entrez Gene Database, 23178)
Link: https://ncbi.nlm.nih.gov/gene/23178
